Organism: Homo sapiens
Source: Harmonizome dataset Tahoe Therapeutics Tahoe 100M Perturbation Atlas
Set type: drug perturbation
Association: gene-drug perturbation associations by differential expression of gene following drug perturbation
Measurement: gene expression by RNA-seq

Increased expression (100):
- RPL23 (ribosomal protein L23)
- MT2A (metallothionein 2A)
- FTL (ferritin light chain)
- RACK1 (receptor for activated C kinase 1)
- RPS19 (ribosomal protein S19)
- TMSB10 (thymosin beta 10)
- RPL12 (ribosomal protein L12)
- B2M (beta-2-microglobulin)
- RPS12 (ribosomal protein S12)
- RPS3 (ribosomal protein S3)
- RPL3 (ribosomal protein L3)
- RPL26 (ribosomal protein L26)
- RPL31 (ribosomal protein L31)
- NDRG1 (N-myc downstream regulated 1)
- EEF2 (eukaryotic translation elongation factor 2)
- RPL18 (ribosomal protein L18)
- PPP1R15A (protein phosphatase 1 regulatory subunit 15A)
- RPS17 (ribosomal protein S17)
- RPL11 (ribosomal protein L11)
- RPS8 (ribosomal protein S8)
- RPS4X (ribosomal protein S4 X-linked)
- TPI1 (triosephosphate isomerase 1)
- RPL9 (ribosomal protein L9)
- RPL37A (ribosomal protein L37a)
- HNRNPH1 (heterogeneous nuclear ribonucleoprotein H1)
- IRS2 (insulin receptor substrate 2)
- CTNNB1 (catenin beta 1)
- RPS14 (ribosomal protein S14)
- NPM1 (nucleophosmin 1)
- RPS5 (ribosomal protein S5)
- ANXA1 (annexin A1)
- FLNA (filamin A)
- RPL36 (ribosomal protein L36)
- RPL32 (ribosomal protein L32)
- RPL13A (ribosomal protein L13a)
- HIVEP2 (HIVEP zinc finger 2)
- SMAD3 (SMAD family member 3)
- RPL21 (ribosomal protein L21)
- RPL17-C18orf32 (RPL17-C18orf32 readthrough)
- RPL19 (ribosomal protein L19)
- RPL35 (ribosomal protein L35)
- RPS27 (ribosomal protein S27)
- HELZ (helicase with zinc finger)
- ANKRD33B (ankyrin repeat domain 33B)
- RPS27A (ribosomal protein S27a)
- HSP90AB1 (heat shock protein 90 alpha family class B member 1)
- ZNF292 (zinc finger protein 292)
- EZR (ezrin)
- YBX1 (Y-box binding protein 1)
- RPL7 (ribosomal protein L7)
- INTS6 (integrator complex subunit 6)
- RPS15A (ribosomal protein S15a)
- NAP1L1 (nucleosome assembly protein 1 like 1)
- LAMB3 (laminin subunit beta 3)
- UGCG (UDP-glucose ceramide glucosyltransferase)
- TNIP1 (TNFAIP3 interacting protein 1)
- RPL37 (ribosomal protein L37)
- RPL30 (ribosomal protein L30)
- ZSWIM6 (zinc finger SWIM-type containing 6)
- DDIT4 (DNA damage inducible transcript 4)
- RPL27 (ribosomal protein L27)
- FOSB (FosB proto-oncogene, AP-1 transcription factor subunit)
- RYBP (RING1 and YY1 binding protein)
- UQCRB (ubiquinol-cytochrome c reductase binding protein)
- CD46 (CD46 molecule)
- TRA2A (transformer 2 alpha homolog)
- LOC112694756 (uncharaterized LOC112694756)
- ESYT2 (extended synaptotagmin 2)
- GPX4 (glutathione peroxidase 4)
- RPL4 (ribosomal protein L4)
- ARIH1 (ariadne RBR E3 ubiquitin protein ligase 1)
- KRT86 (keratin 86)
- APLP2 (amyloid beta precursor like protein 2)
- NACA (nascent polypeptide associated complex subunit alpha)
- SOX9 (SRY-box transcription factor 9)
- FHIP1A (FHF complex subunit HOOK interacting protein 1A)
- TNFAIP2 (TNF alpha induced protein 2)
- BNIP3L (BCL2 interacting protein 3 like)
- HSPA8 (heat shock protein family A (Hsp70) member 8)
- ORC4 (origin recognition complex subunit 4)
- EEF1G (eukaryotic translation elongation factor 1 gamma)
- SHB (SH2 domain containing adaptor protein B)
- ABTB2 (ankyrin repeat and BTB domain containing 2)
- YBX3 (Y-box binding protein 3)
- DDX5 (DEAD-box helicase 5)
- CRIM1 (cysteine rich transmembrane BMP regulator 1)
- SPTAN1 (spectrin alpha, non-erythrocytic 1)
- EIF4A2 (eukaryotic translation initiation factor 4A2)
- MPRIP (myosin phosphatase Rho interacting protein)
- IRF1 (interferon regulatory factor 1)
- FLNB (filamin B)
- CYSTM1 (cysteine rich transmembrane module containing 1)
- ICAM1 (intercellular adhesion molecule 1)
- ECT2 (epithelial cell transforming 2)
- TSC22D2 (TSC22 domain family member 2)
- NFKB1 (nuclear factor kappa B subunit 1)
- BIRC3 (baculoviral IAP repeat containing 3)
- RPS2 (ribosomal protein S2)
- ATP1B1 (ATPase Na+/K+ transporting subunit beta 1)
- SERINC1 (serine incorporator 1)

Decreased expression (100):
ASPH, TPM4, ACTG1, DCBLD2, BICD1, HSP90B1, AGAP1, RHEX, IGFBP3, VCL, BPTF, RAD51B, MKI67, CCND1, IMMP2L, SIPA1L3, DLC1, ITGB1, ZBTB20, LRRFIP1, TBC1D5, KPNB1, CD44, HMGA2, GAPDH,
OSBPL10, PATJ, AHNAK, PRELID2, PMEPA1, SVIL, BRIP1, S100A10, LPP, LAMC2, ATG7, DIAPH3, DARS1, NUCKS1, SRGAP1, SMYD3, PSD3, PDIA3, DSCAML1, HMGB1, CAPN2, TUBA1B, VDAC1, CENPF, FHIT,
DEK, ZMYND8, MAP4, KRT7, SH3KBP1, CDCP1, CANX, ITGA6, APOLD1, ABCC3, POTEF, UBE2E2, SEPTIN10, TAOK1, ARPC2, WWOX, UBE2D2, KHDRBS1, PTMA, PRKDC, MACROD2, FAF1, PTK2, TOP2A, RHOA,
CD2AP, GNB1, UACA, LAMC1, MTHFD1L, OXR1, NSD2, DOCK1, GPATCH8, PCED1B, ROCK2, GPR39, HSPD1, PRR11, NF1, EHBP1, ERC1, TMCC1, SEPTIN9, PARP4, KIF18B, GLIS3, EXOC4, DSG2, POU5F1

Gene set: Diammonium Glycyrrhizinate_HEC-1-A
Diammonium Glycyrrhizinate perturbation in HEC-1-A cell line (Tahoe Therapeutics)
